Organism: Homo sapiens
Source: Enrichr library LINCS L1000 Chem Pert
Set type: genes differentially expressed after treatment with a drug or compound
Resource: https://clue.io/

Up-regulated or higher (116):
- PXN (paxillin)
- NRXN2 (neurexin 2)
- NR3C1 (nuclear receptor subfamily 3 group C member 1)
- DPT (dermatopontin)
- ARHGAP22 (Rho GTPase activating protein 22)
- ADAM17 (ADAM metallopeptidase domain 17)
- APOBEC3A (apolipoprotein B mRNA editing enzyme catalytic subunit 3A)
- KCNJ3 (potassium inwardly rectifying channel subfamily J member 3)
- PKP3 (plakophilin 3)
- F3 (coagulation factor III, tissue factor)
- IER3IP1 (immediate early response 3 interacting protein 1)
- EPOR (erythropoietin receptor)
- HTR3A (5-hydroxytryptamine receptor 3A)
- ANAPC5 (anaphase promoting complex subunit 5)
- CNPY2 (canopy FGF signaling regulator 2)
- LOX (lysyl oxidase)
- IDH2 (isocitrate dehydrogenase (NADP(+)) 2)
- ESD (esterase D)
- LILRB3 (leukocyte immunoglobulin like receptor B3)
- IMPG1 (interphotoreceptor matrix proteoglycan 1)
- PPP1CC (protein phosphatase 1 catalytic subunit gamma)
- B9D2 (B9 domain containing 2)
- SEC61B (SEC61 translocon subunit beta)
- LDB3 (LIM domain binding 3)
- CPSF7 (cleavage and polyadenylation specific factor 7)
- PHC1 (polyhomeotic homolog 1)
- ATOSB (atos homolog B)
- CPNE6 (copine 6)
- HAX1 (HCLS1 associated protein X-1)
- TIPARP (TCDD inducible poly(ADP-ribose) polymerase)
- C2CD2L (C2CD2 like)
- TGFB2 (transforming growth factor beta 2)
- NOL3 (nucleolar protein 3)
- SHTN1 (shootin 1)
- ATXN1 (ataxin 1)
- NR3C2 (nuclear receptor subfamily 3 group C member 2)
- KNL1 (kinetochore scaffold 1)
- PPP2R5D (protein phosphatase 2 regulatory subunit B'delta)
- JUN (Jun proto-oncogene, AP-1 transcription factor subunit)
- NOS2 (nitric oxide synthase 2)
- KDM4A (lysine demethylase 4A)
- ATXN10 (ataxin 10)
- EPS8L2 (EPS8 signaling adaptor L2)
- OPRM1 (opioid receptor mu 1)
- MTMR8 (myotubularin related protein 8)
- TBXA2R (thromboxane A2 receptor)
- DTX2 (deltex E3 ubiquitin ligase 2)
- RREB1 (ras responsive element binding protein 1)
- PRDM9 (PR/SET domain 9)
- COLGALT2 (collagen beta(1-O)galactosyltransferase 2)
- HUS1 (HUS1 checkpoint clamp component)
- SLC26A1 (solute carrier family 26 member 1)
- CACNA1I (calcium voltage-gated channel subunit alpha1 I)
- RENBP (renin binding protein)
- CD55 (CD55 molecule (Cromer blood group))
- ASAP2 (ArfGAP with SH3 domain, ankyrin repeat and PH domain 2)
- SMC3 (structural maintenance of chromosomes 3)
- ARHGAP19 (Rho GTPase activating protein 19)
- LMF2 (lipase maturation factor 2)
- PNLIPRP2 (pancreatic lipase related protein 2 (gene/pseudogene))
- KDELR2 (KDEL endoplasmic reticulum protein retention receptor 2)
- NOTCH2 (notch receptor 2)
- ZNF512B (zinc finger protein 512B)
- SLC39A4 (solute carrier family 39 member 4)
- JCHAIN (joining chain of multimeric IgA and IgM)
- LPCAT4 (lysophosphatidylcholine acyltransferase 4)
- CAT (catalase)
- DMWD (DM1 locus, WD repeat containing)
- HUNK (hormonally up-regulated Neu-associated kinase)
- LINC00574 (long independently transcribed non-coding RNA 574)
- PTPN22 (protein tyrosine phosphatase non-receptor type 22)
- GSTK1 (glutathione S-transferase kappa 1)
- CBLL1 (Cbl proto-oncogene like 1)
- AGER (advanced glycosylation end-product specific receptor)
- NR2E3 (nuclear receptor subfamily 2 group E member 3)
- CMTM6 (CKLF like MARVEL transmembrane domain containing 6)
- CTNNA1 (catenin alpha 1)
- CYP51A1 (cytochrome P450 family 51 subfamily A member 1)
- TP53AIP1 (tumor protein p53 regulated apoptosis inducing protein 1)
- ERG (ETS transcription factor ERG)
- KIRREL1 (kirre like nephrin family adhesion molecule 1)
- ATP6V0E1 (ATPase H+ transporting V0 subunit e1)
- NEU2 (neuraminidase 2)
- TG (thyroglobulin)
- HBB (hemoglobin subunit beta)
- ATP6V1F (ATPase H+ transporting V1 subunit F)
- PVR (PVR cell adhesion molecule)
- SLC14A2 (solute carrier family 14 member 2)
- COX7C (cytochrome c oxidase subunit 7C)
- DOCK9 (dedicator of cytokinesis 9)
- BBIP1 (BBSome interacting protein 1)
- CYP1A2 (cytochrome P450 family 1 subfamily A member 2)
- ARIH1 (ariadne RBR E3 ubiquitin protein ligase 1)
- PAX8 (paired box 8)
- NRP1 (neuropilin 1)
- NFX1 (nuclear transcription factor, X-box binding 1)
- BAHCC1 (BAH domain and coiled-coil containing 1)
- GZMK (granzyme K)
- HNRNPA3 (heterogeneous nuclear ribonucleoprotein A3)
- CLEC10A (C-type lectin domain containing 10A)
- BCKDHB (branched chain keto acid dehydrogenase E1 subunit beta)
- IFNW1 (interferon omega 1)
- APOA1 (apolipoprotein A1)
- RADX (RPA1 related single stranded DNA binding protein, X-linked)
- COPZ1 (coat protein complex I subunit zeta 1)
- L1CAM (L1 cell adhesion molecule)
- NOL7 (nucleolar protein 7)
- BMP10 (bone morphogenetic protein 10)
- TMT1A (thiol methyltransferase 1A)
- PTPN1 (protein tyrosine phosphatase non-receptor type 1)
- LAMB4 (laminin subunit beta 4)
- ULK2 (unc-51 like autophagy activating kinase 2)
- PTMA (prothymosin alpha)
- RPP38 (ribonuclease P/MRP subunit p38)
- ERBIN (erbb2 interacting protein)
- NPR2 (natriuretic peptide receptor 2)

Down-regulated or lower (211):
GGTLC2 HLA-DRA SLC25A14 AASS ACRV1 ELF5 ARHGAP25 GLYR1 TMEM97 IPO9 LHX1 CD47 DLEU1 EEF1D GFI1B FLT3LG CTSF NUSAP1 CCHCR1 ATP6V1D HSPH1 GNAS FGFR2 ASB1 ACADL
EML3 EED GPD2 KLF9 B4GALT1 TMEM230 HOXD10 FUBP1 OXA1L PPAT IL6ST ARG2 ANKRD36BP2 BIN3-IT1 HROB ARID5B ATP2A3 DCP1A ABCF1 DBP CMKLR1 CES3 GALNT2 CYLD FUBP3
ADCY10 CEP112 INPP1 FOXN1 HAND2 SMIM8 JMJD6 CCNL1 DDX19A BABAM2 DEGS1 DUSP3 CCDC33 DNALI1 CALM3 GOSR1 ITSN2 FFAR3 SPAG7 METRN CLCN7 CA12 DECR1 ARHGAP28 LMTK1
GNA12 CTRL CAMKK2 ADAM10 DUS1L ZNHIT2 USP14 HFE DYRK1B NOP14-AS1 MELK NREP CALCRL DNAI2 FAM13A ANXA11 GPX7 FKSG49 PHGDH LIPA ARID4B SOX11 CD2BP2 DICER1 ACTB
GPR65 TRAPPC6A ZNF79 ACAT1 IGHM BBS9 ZWINT DNAJA3 GALNT11 CASP3 CIAO3 AQP1 ARPC2 ARRB2 HIKESHI ZNF586 ANXA5 GPR161 COPS8 GNPDA1 CNIH1 MNAT1 TASOR CHTOP LSR
FBRS ALDOC ARHGAP32 AGRP MAP2K5 ATP9A KAT6A WASHC4 CAPRIN1 BASP1 TCERG1 MYL9 ZNHIT3 AIPL1 SLF2 TMCO1 CTSD HLTF CIITA CCDC40 ARIH2 ZNF783 GGA1 ELAC1 GYS1
GPATCH2 STUB1 TASOR2 JADE2 CENPC TSPAN3 EGFR ACACB CD86 APOE HEG1 LAGE3 FLNB DAXX RHOV CBFB AUP1 FKBPL CYP3A7 RAB3GAP1 CDC14B ATP2C1 BSPRY CSF3R EDNRB
CD3G CD4 ZNHIT6 KLHL21 CDKN1C FAM186A DMPK ALPK3 NNT AUH UFM1 FOXC2 STAT5B SORBS3 NALF2 CNOT4 IFNA2 ANKRD27 CCNT2 JPT2 CALM1 ASMT ADCK2 CDK9 CCDC30
SMNDC1 RAB11B COL5A1 CRISP3 SKIC2 CARMIL1 FTCD GPR37L1 AURKB CHD3 CAT

Gene list: CPC010 MCF7 24H-dactinomycin-10.0
